Organism: Homo sapiens
Source: Harmonizome dataset Tahoe Therapeutics Tahoe 100M Perturbation Atlas
Set type: drug perturbation
Association: gene-drug perturbation associations by differential expression of gene following drug perturbation
Measurement: gene expression by RNA-seq

Increased expression (100):
TIMP3 SLC35F3 PODXL PLIN2 PALM2AKAP2 MSN PSD3 FLNB ITGA6 RAI14 AKAP13 SQSTM1 PLCE1 SLK STK10 HSD17B2 BZW1 ARHGAP29 PDE4D ATP2B4 HIVEP3 MYO10 ABCA1 IBTK ITGAV
PHLDB2 ZEB1 MBOAT2 DCBLD2 EFNB2 GLS2 KDM6A RNF217 MEF2A PICALM ITGA2 MPRIP PRAG1 SLC6A6 DDX60L FNDC3B ACSL3 IL1RAPL1 PDK4 TEK CYP3A5 CAPN2 FOXO1 CAPRIN2 TNS3
IL1B ADAM19 RCOR1 NAV2 DENND4C ABCC5 ABCC3 ANXA5 PTPN14 HSP90AA1 FOSL1 FA2H LAMC2 CLIC4 ETS1 NCOR2 SMURF1 RALGPS2 ANXA11 SYPL1 RPS6KA5 EREG FTH1 ARHGAP23 KIAA1671
CAMK2D SPAG9 SLCO1B3 KCNMA1 PTPN12 CLMB F3 CDC42BPB SERTAD2 DLC1 ZMIZ1 SEPTIN11 EFHD2 CALB1 HSPD1 RABGAP1L ABLIM3 LAMA4 SLC20A1 ITGA3 B4GALT5 TNFRSF21 PCDH1 CEACAM1 FUT8

Decreased expression (100):
GAPDH TMSB10 NDRG1 B2M MT2A PTMA UBC AHNAK TPT1 RPS21 HLA-B ENO1 RPS8 RPS27A HSPA5 LOC112694756 PGK1 ATP1B1 H1-0 CANX CD44 IFITM3 LMNA RPLP1 S100A10
RPLP2 HSP90B1 RPS19 MBNL1 MBNL2 LDHA GNAS IFITM1 YBX3 RPS13 CLU CALR RPL23 CD55 KRT17 FTL RPS24 RPS3 RPL8 DPYD RPS25 NAP1L1 IFI6 RPS12 MTSS1
YWHAB SERINC3 SLC25A37 S100A6 RBM39 ARFGEF2 APLP2 HLA-E ADAMTS16 RPL37A FOXP1 IFI16 ANXA2 RPL19 EIF1 PKM CEMIP RPL11 TMSB4X CD99 RPL31 TXNIP P4HB RPL34 FSCN1
RPL37 MARCKS ARHGEF10 HLA-A DDX17 WSB1 CAV1 RPL12 CALU ANLN LMO7 MT1X MYOF SEC31A MARCHF6 DHRS3 RPS23 IER3 RPL27A ARL6IP1 S100A9 RPL5 RPL35A PLEC ABL2

Gene list: Rosiglitazone_Hs 766T
Rosiglitazone perturbation in Hs 766T cell line (Tahoe Therapeutics)
